amiodarone-3296
Homo sapiens, Harmonizome dataset CMAP Signatures of Differentially Expressed Genes for Small Molecules

Set type: small molecule perturbation
Association: gene-small molecule associations by differential expression of gene following small molecule perturbation
Measurement: gene expression by microarray

Increased expression (99):
ACRV1, AFG2B, ATM, ATP2B4, BAZ2A, BIRC7, BTF3P11, C19orf73, CD52, CD82, CFLAR, CHRNA2, CLCN6, CNPPD1, CPQ, CTNS, DDIT3, DDIT4, F13A1, FBXW10B, FOXN3, FSCN1, GIPR, GM2A, GNG13,
HEY2, INHBE, IRS2, JUN, KLHL24, KLHL25, KRTAP2-4, LILRB3, LOC202181, MAFB, MAFF, MED18, MON2, MYOF, NDE1, NDST1, NPY2R, NSD3, NT5M, NYNRIN, PAICS, PCDHB12, PCDHGA10, PLA2G2A, PLA2G4C,
PLTP, PML, PNPLA3, POM121, PPP6R2, PRDX2, PRSS53, RAB11B, RALGPS2, RAPGEF2, RBFA, RBM5, REC8, RGS4, RNF125, RNFT1, RPL13P5, RPL35A, RPS6KA2, RRH, RUNX1T1, SDC2, SH3BP2, SLC6A20, SLC7A11,
SLC9A5, SLCO4C1, SMAD1, SNCG, SOCS7, SOS2, SPTBN5, SRSF7, ST3GAL4, STK24, SVEP1, SWAP70, TBC1D2, TEX15, THRB, TNFRSF25, TSPAN9, TTC9, ZBTB7A, ZFX, ZNF236, ZNF280A, ZNF287, ZNF639

Decreased expression (100):
ACY1 AFAP1 AKR1B1 AMT ANXA2P3 ARID3B ASB6 B9D2 BMP4 C1orf105 C5AR2 C8orf44 CACNA1H CACNA2D2 CDC25A CENPO CFD CHRM3 CLDN9 CPPED1 FBXL7 FGGY GALNT14 GAMT GMPR
GNA14 GPATCH2L GTF3C5 H1-0 HDAC11 IFT81 INTS13 ITGA10 ITGA3 KBTBD11 KIF20A KLK6 KRT13 KYAT1 LHX6 LMNB1 MAB21L4 MAST3 MBNL3 MRM1 MRPL17 NPM3 NPY5R NRTN NT5E
NUP62CL OASL OR12D2 PARD6A PCYT2 PDIA3 PEX26 PHLPP1 PIM2 PLA2G15 PLCB3 PMCHL1 POP1 PPAN PSTPIP2 PYCR1 RAB3A RASSF1 RLN1 RNF121 RNF208 ROM1 RPL10L SERPINA5 SIDT1
SLC17A5 SLC25A23 SLC7A2 SNUPN STARD3 TH THAP7 TLN1 TMEM53 TOP3B TOR3A TRAPPC14 TRIM5 TRIP10 TSPYL2 TUT1 USP27X VGF WDR19 WDR4 ZBED1 ZBTB44 ZNF365 ZNF532 ZW10
